CPC006 VCAP 24H-BRD-K01868942-160.0
Homo sapiens, Enrichr library LINCS L1000 Chem Pert

Set type: genes differentially expressed after treatment with a drug or compound
Resource: https://clue.io/

Up-regulated or higher (32):
GTF2E2, ETS2, BATF, ARHGAP28, DSG2, NOTCH1, DLGAP4, PTPRF, NR2C2, ATG12, CBFA2T2, GNB5, ATP6V0C, CTSE, CCNA2, CDC45, ASGR2, SEC61A2, CCHCR1, GPER1, CA12, NAXD, CYP2R1, CLCN7, CHRDL1,
APOC1, CYP17A1, ASMT, AKAP13, ADH5, C2, HCG4

Down-regulated or lower (42):
- PAGR1 (PAXIP1 associated glutamate rich protein 1)
- TRPM3 (transient receptor potential cation channel subfamily M member 3)
- PRDM2 (PR/SET domain 2)
- RFPL2 (ret finger protein like 2)
- NOLC1 (nucleolar and coiled-body phosphoprotein 1)
- PLEKHH3 (pleckstrin homology, MyTH4 and FERM domain containing H3)
- RPA1 (replication protein A1)
- PKLR (pyruvate kinase L/R)
- PDE4DIP (phosphodiesterase 4D interacting protein)
- PRX (periaxin)
- WSB2 (WD repeat and SOCS box containing 2)
- ZP2 (zona pellucida glycoprotein 2)
- NPEPL1 (aminopeptidase like 1)
- ZNF84 (zinc finger protein 84)
- PRDM4 (PR/SET domain 4)
- ZNHIT1 (zinc finger HIT-type containing 1)
- TADA3 (transcriptional adaptor 3)
- POLR1HASP (POLR1H antisense, pseudogene)
- ZRSR2 (zinc finger CCCH-type, RNA binding motif and serine/arginine rich 2)
- IKBKE (inhibitor of nuclear factor kappa B kinase subunit epsilon)
- ZPBP (zona pellucida binding protein)
- RREB1 (ras responsive element binding protein 1)
- KCNS3 (potassium voltage-gated channel modifier subfamily S member 3)
- CYP51A1 (cytochrome P450 family 51 subfamily A member 1)
- TRAM2 (translocation associated membrane protein 2)
- APOA1 (apolipoprotein A1)
- DTNA (dystrobrevin alpha)
- ZNRF4 (zinc and ring finger 4)
- ADGRE3 (adhesion G protein-coupled receptor E3)
- NR4A2 (nuclear receptor subfamily 4 group A member 2)
- RGS5 (regulator of G protein signaling 5)
- ZNF839 (zinc finger protein 839)
- SLC29A1 (solute carrier family 29 member 1 (Augustine blood group))
- EED (embryonic ectoderm development)
- H2AC6 (H2A clustered histone 6)
- WNT7A (Wnt family member 7A)
- ZNF93 (zinc finger protein 93)
- REEP4 (receptor accessory protein 4)
- PTMA (prothymosin alpha)
- PLXNA1 (plexin A1)
- SERPINB13 (serpin family B member 13)
- EDA2R (ectodysplasin A2 receptor)
